BRD-A77467113_-666_HA1E_6.0_h_10.0_um
Homo sapiens, Harmonizome dataset LINCS L1000 CMAP Signatures of Differentially Expressed Genes for Small Molecules

Set type: small molecule perturbation
Association: gene-small molecule associations by differential expression of gene following small molecule perturbation
Measurement: gene expression by L1000 assay

Increased expression (51):
1060P11.3 AKAP13 ASNS ATF3 BAG3 BTG1 CADM1 CD55 CEBPB CEMIP CRABP1 CSRP1 CTH CX3CR1 DDIT4 DNAJB1 DNAJB2 DUSP1 DUSP5 DUSP6 EIF5 FEZ1 GADD45A GADD45B GATA2
HERPUD1 HLA-DQA1 HLA-DQB1 MCL1 MMP1 MT1E MT1F MT1G MT1H MT2A NDRG1 NFIL3 NR4A2 PPP1R15A RGCC RGS2 SHB SLC38A1 SOX11 SPP1 STC2 TBX3 TRIB1 TRIB3 WARS1
ZFP36

Decreased expression (18):
CBR3, FBLN1, ESR1, MAGED1, GET1, RFC2, CCNF, TXNDC9, UPK1B, EMP3, CCNG1, NISCH, ARL6IP5, ZNF185, LAPTM4B, PGD, HPGD, CYTL1
